Gene list: Post-Translational Skipping Jurkat H3B-8800 24H GSE139618 1
Species: Homo sapiens
Database: Enrichr library RNAseq Automatic GEO Signatures Human
Study: GSE139618
Set type: genes differentially expressed between conditions of a GEO RNA-seq study

Up-regulated or higher (250):
ABCC10 ABTB1 ACTG2 ADAMTS7P1 ADCY7 ADGRE1 AGAP2 AHCYL2 AHNAK AHRR ALPK3 ANAPC5 AOC3 AP5Z1 APC APOBR ARHGAP29 ARHGAP31 ASPRV1 ATP6V0A1 BCL9L BCO2 BIN1 BRICD5 BTN3A1
BTN3A3 C16orf54 C1S C20orf204 C9orf85 CACNA1H CADM2 CALML4 CBFA2T3 CCAR2 CCDC88B CCND2 CCNL2 CCR6 CD48 CD93 CDH4 CDK11A CELF3 CEPT1 CHD5 CHKB CHRM2 CHRNA10 CKLF-CMTM1
CLEC3B CMYA5 COL11A2 COLQ CPNE1 CPT1B CTC-479C5.12 CTNND1 CX3CR1 CYLD DDR2 DDX60L DFFB DHX38 DLGAP4 DNAH1 DOK2 DOK3 DRAM2 DRP2 ENC1 FAAH FBXO3 FGF11 FHIP2A
FMNL1 GBP1 GBP3 GNA14 GOLGA4 GOLGB1 GRAP GRIN2C GRM8 GS1-259H13.13 GSDMB GUCA1B GZMA HARS2 HAVCR2 HHLA2 HLA-E HPGD HSH2D ID1 ID2 ID3 IFFO1 IFIT2 IL16
IL18BP INPP5D INPPL1 IPCEF1 ITGB7 JAK3 JMJD1C KCNE5 KCTD1 KLF2 KLHL24 KRT1 KRT72 KRT73 LAT LEPR LPAR6 LSAMP LVRN LZTR1 MACO1 MAP3K12 MAP9 MAPK13 MAPK8IP3
MED13L MED17 MICA MINAR1 MINK1 MLC1 MRNIP MRRF MST1 MTRNR2L1 MTRNR2L10 MTRNR2L11 MTRNR2L12 MTRNR2L4 MTRNR2L6 MTRNR2L8 MTUS2 MVP MYL5 MYO1F NAV1 NDUFAF1 NKG7 NME1-NME2 NOP53
NPEPL1 NPR2 NPR3 OXTR PBXIP1 PDE1B PHKG1 PI16 PIK3R5 PITPNM3 PLCE1 PLEKHA2 PLXNB1 PPP1R36 PRKCE PROM2 PRPF6 PTBP2 RAB28P5 RAB38 RABL2A RAP1GAP RAP1GAP2 RASAL3 RBAK
RBM3 RBM44 RBM48 RCSD1 RDH16 RETREG3 RGS14 RIMBP3 RIPOR2 RP11-345P4.6 RP11-697E2.6 RP11-777B9.5 RP11-795F19.5 RP5-1052I5.2 RPL23AP45 RPL32P29 RTL9 S1PR1 SAXO4 SBK1 SCG2 SDCBP2 SELENOW SERPINI1 SH2D2A
SH3BP5 SHISA2 SIGIRR SIGLEC6 SKOR1 SLC25A6 SLC35B2 SLC5A10 SLFN5 SNURF SPAG16 ST8SIA5 STAT4 STING1 STX16-NPEPL1 SULT1A3 SUPT5H SYCP2L SYN1 SYT11 TAF7L TBC1D10C TCP10L TECTA TESPA1
TGFA THSD1 TMEM119 TMEM161B TMEM178B TNFRSF14 TNFSF13B TNIK TRGC2 TRIM4 TUBA8 UBA7 UBE2H UBOX5 UNC119 UNC13A XAF1 ZBTB38 ZBTB7C ZC3H12B ZNF251 ZNF286B ZNF35 ZNF629 ZYX

Down-regulated or lower (250):
ABHD12, ABHD14B, ACACA, ACAT1, AGPS, AHCYL1, AKAP5, AL589743.1, AMMECR1, ANAPC15, ANKHD1-EIF4EBP3, ANLN, APEH, ARHGAP19, ARHGAP19-SLIT1, ARPP21, ASF1B, ASS1, ATF5, ATG7, ATPAF1, AURKA, AURKB, BIRC5, BIVM,
BUB1, BUB1B, C12orf75, C22orf39, CAND2, CBS, CCNA2, CCNB1, CCNB2, CCNF, CCNH, CD1E, CDC25C, CDC40, CDC45, CDCA2, CDCA3, CDCA7, CDCA8, CDK1, CDKN3, CENPA, CENPE, CENPM, CENPS,
CEP128, CEP55, CHEK2, CHML, CHORDC1, CHRNA3, CIT, CKAP2L, CKLF, CMC2, COG2, CTNNAL1, CYFIP1, DCXR, DDX46, DEPDC1B, DHCR7, DLEU1, DLGAP5, DNA2, DNMT3B, DNPH1, DOCK2, DTYMK, E2F7,
E2F8, ECT2, EIPR1, EPHX2, ESCO2, ESPL1, FAH, FAM114A2, FANCI, FASTKD5, FDPS, FKBP3, FKBP5, FOXM1, GALNT18, GCSHP5, GFRA1, GFUS, GON7, GPR174, GSTCD, GTSE1, H2AX, H2AZ1, HACE1,
HAUS8, HIVEP3, HJURP, HMGB2, HMGCS1, HMMR, HSP90B1, HSPA5, HYOU1, IDE, IGLL1, ITM2A, KIF11, KIF14, KIF15, KIF18A, KIF20A, KIF23, KIF2C, KIFC1, KLHL23, KNL1, KNSTRN, LARP1B, LAS1L,
LPCAT3, LRBA, MAD2L1, MANF, MAPDA, MCCC1, MFAP4, MIMS2, MIPEP, MLH1, MNS1, MRPS25, MSH5-SAPCD1, MSL3B, MXD3, MYBL2, MYH10, NCAPG, NCAPH, NDUFA10, NEIL3, NEMP2, NIPSNAP3A, NOTCH3, NT5M,
NUP88, NUSAP1, OGT, OIP5, OSBPL3, PBK, PBX3, PCK2, PDIA5, PDIA6, PEX26, PFN2, PHF7, PHKB, PIF1, PIMREG, PKN3, PKP4, PLK1, PLXND1, PNMA2, POLE2, POLR3G, PRC1, PRKCB,
PRPS2, PRR11, PSPC1, PSRC1, PTPRF, PTTG1, PUDP, PXMP2, RAB28, RACGAP1, RAD51AP1, RAG1, RAG2, RBFA, RBM12, RBMXL1, RGCC, RHNO1, RPL39L, RRM2, RTKN2, RTL10, RUMY1, RUMY2, RUMY3,
RUMY4, SACK1D, SCMH1, SHMT1, SHMT2, SIGMAR1, SKP2, SLC16A10, SLC25A1, SLC43A3, SLC4A7, SLC7A11, SNTA1, SORD, SPAG5, SPNS3, SRBD1, SUCLG2, TCF19, TENT2, TFDP1, TICRR, TMEM168, TOP2A, TPX2,
TRBC1, TRBV12-3, TRIM66, TRIP13, TSEN15, TSLIG1, TTF2, TUBA1B, TUBA1C, TUBB, TUBB4B, TYMS, UBE2C, USP24, XRCC2, XTBD1, XYLB, ZBED10P, ZC3H7A, ZNF271P, ZNF326, ZNF417, ZNF551, ZNF586, ZNF587B
